Influenza A_mouse_blood, 7 days post-infection_GSE57384_microbe:305
Mus musculus, Enrichr library Microbe Perturbations from GEO

Study: GSE57384
Set type: genes differentially expressed after infection
Resource: http://www.ncbi.nlm.nih.gov/geo/

Up-regulated or higher (372):
Erg28, 1110059E24Rik, Zfas1, Arln, Iglc3, A530040E14Rik, AB124611, Abhd17b, Acod1, Actb, Actg1, Adam8, Adgre5, Adipor1, Ahnak, Alas2, Aldh2, Alox5ap, Anxa1, Anxa2, Apobec1, Arhgef12, Arpc1b, Arpc3, Arrdc3,
Asprv1, Atf3, Atp1a3, Atp2b1, Atp5mc2, Atp6v1f, AW112010, Bank1, BC005685, BC100530, Bcl2a1a, Bcl2a1d, Bhlhe41, Bin3, Birc5, Bpgm, Bsdc1, Btg2, Sp140l2, C5ar1, Camp, Cap1, Capg, Casp1, Casp4,
Ccdc28b, Ccl3, Ccl5, Ccl6, Ccnd2, Ccndbp1, Ccpg1, Ccr5, Ccrl2, Cd180, Cd19, Cd22, Cd300ld, Cd300lf, Cd33, Cd37, Cd38, Cd44, Cd48, Cd52, Cd53, Cd74, Cd79a, Cd79b, Cd9,
Cdr2, Ceacam1, Ckap4, Ckb, Clec1b, Clec4d, Clec4e, Clec7a, Clic1, Coro1a, Cox17, Cox4i1, Cox6b1, Crip1, Csf2rb, Csf3r, Ctla4, Cxcl2, Cxcr2, Cxcr3, Cyb561a3, Cyba, D8Ertd738e, Dazap2, Dennd4a,
Dhrs7, Dusp1, Dynlt1a, Ebf1, Ebpl, Egr1, Emp3, Entpd1, Ero1b, Etfb, Ets2, Evi2a, Fam111a, Fam177a, Fau, Fbxl5, Fcer1g, Fcgr4, Fgl2, Fis1, Fkbp2, Fos, Fosb, Fpr1, Fpr2,
Ftl1, Fuca1, Fxyd5, G6pdx, Gabarap, Gbp3, Gbp7, Gcnt2, Gda, Ghitm, Glrx, Gm10481, Gm10653, Gm10684, Gm5150, Gm5177, Cstdc4, Gm6195, Gnai2, Gng10, Lilrb4b, Gpcpd1, Gpr137b, Gpx1, Grina,
Gsr, Gypa, Gzma, Gzmb, H1f2, H2-Aa, H2-Ab1, H2-DMa, H2-DMb2, H2-Eb1, H2-L, H2-Q6, H2ac15, H2ac21, H2ac7, H2bc4, H4c1, H4c2, H4c3, H4c4, H4c9, Hcls1, Hdc, H2ac10, H2ac23,
HIST1H2AP, H2ac19, Hp, Ier3, Ifi27l2a, Ifi30, Ifit3, Ifitm1, Ifitm2, Ifitm6, Igha, Igk-V1, Igkv1-117, Igkv1-135, Igsf6, Il1b, Il1r2, IL1F9, Impact, Iqgap1, Isg20, Itga4, Itgam, Itgb1, Jaml,
Kctd12, Kdm7a, Klrg1, Krtcap2, Lcn2, Lcp1, Lgals1, Lifr, Lilra6, Lilrb4a, Litaf, Lmnb1, LOC100038947, LOC433053, Lrg1, Lsp1, Lst1, Ltf, Ly6e, Ly6a, Ly86, Lyn, Map1lc3b, Mapkapk3, Mcemp1,
Mcl1, Mir223, Mmp8, Mmp9, Mrgpra2a, Mrpl33, Ms4a1, Msrb1, Mtpn, Mxd1, Myadm, Myl12b, Myl9, Myo1f, Nap1l1, Ncf1, Ncf2, Nfil3, Nfkbiz, Ngp, Nkg7, Nmi, Nudt4, Oasl2, Osm,
Ostf1, Pcmtd1, Pf4, Pgd, Pglyrp1, Picalm, Pilra, Pira2, Plaat3, Plac8, Plaur, Plbd1, Pld4, Plek, Plekho2, Plk3, Plp2, Plscr1, Pomp, Pou2af1, Pram1, Prelid1, Prkar2b, Prr11, Prr13,
Prxl2a, Psmb4, Psmb8, Psmb9, Psmd14, Ptgs2, Ptprj, Pts, Pygl, Rab7, Rab8b, Rac2, Rasa3, Rassf4, Retnlg, Rnf13, Rnf130, Rnf144a, Snord3a, Rpl13, Rpl13a, Rplp1, Rps2, Rps26, Rps5,
Rsad2, Rsu1, Rtp4, S100a10, S100a11, S100a4, S100a6, S100a8, S100a9, Saa3, Samhd1, Scarna17, Scd1, Scpep1, Sec11c, Selplg, Septin11, Serinc3, Serp1, Sh3bgrl3, Siglece, Sirpa, Skap2, Slamf9, Slc15a3,
Slc16a3, Slc2a1, Slc6a6, Slfn4, Slpi, Smdt1, Snap23, Snapc5, Snca, Snord49b, Snrnp25, Sp140, Srgn, Srp54c, Stx7, Syk, Tagln2, Taldo1, Tap1, Tarm1, Tent5c, Themis2, Tlr13, Tlr2, Tmbim4,
Tmem123, Tmem154, Tmod3, Tnfaip2, Trappc6b, Trem1, Trem3, Trib1, Trim30a, Trim30b, Trmt112, Txn1, Txndc17, Tyrobp, Ubl3, Unc93b1, Vamp8, Vim, Wfdc17, Wfdc21, Zfp36, Zyx

Down-regulated or lower (228):
Frat2, Prkch, Lck, Aqp11, Chd4, Prg4, Pnn, Rnf7, Hnrnpdl, Aftph, Cbl, Slc9a9, 2610005L07Rik, Bptf, Cd8b1, Hsp90ab1, Caprin1, Snrpf, Cd3d, Atp6-ps, Cd8a, Cd3g, Cd28, Gm6793, Snora5c,
Laptm5, Lrch3, Atp1b1, Pds5a, Mir703, Vezf1, Cd27, Stmn1, Anp32b, Bclaf1, Eif4a2, Glcci1, Themis, Rnase6, Chd2, Dgkz, Fn1, Bex3, Srsf3, Endou, Sf1, Myb, Hba-a1, Sh3kbp1, Utp25,
Uspl1, Akap8, Macf1, Med13, Hnrnpu, Rps24, 1700001K23Rik, Hspa8, Clk3, Snora3, Strbp, Malat1, Bcl11b, Ccr9, Srsf5, Cnot6l, Ddx5, Trav14d-3-dv8, Hnrnpf, Ube2d2a, Supt20, Rbm5, Arpp21, Dusp10, Hsp90aa1,
Atf7ip, Evl, Gm10825, Mns1, Clk1, Gm12191, Ptprc, Snrnp70, A630038E17Rik, Trav12-2, Luc7l3, Rtf1, Hnrnpa1, Gbp8, Cul3, Il7r, Tcf12, Rbm39, Klhl6, Trgv6, Hnrnpab, Rpl31, Dek, Rbm8a, Satb1,
Fubp1, Cdk11b, Hbb-bt, Cnot1, Lyz2, Cxcl13, Fyb1, Hspa9, Prrc2c, Trat1, Anp32e, Hnrnpk, Tpr, Itpr2, Trav4d-4, Txk, Epc1, Phxr4, Msh2, Cxcl1, Srrm2, Kmt5b, Snrpg, Dnaja1, Chd3,
Ift80, Pum2, Cd3e, Clk4, Rapgef6, Lat, Utrn, Mllt3, Npm1, Smc4, Peli1, D130062J21Rik, Smarce1, Kmt2a, Eif4g2, Lef1, Prpf4b, Top1, Rgs10, Tex261, Ciart, Rras2, Thy1, Rorc, Itk,
Smad2, Serbp1, Tpt1, Grap2, Pdcd4, Rps17, Snora75, Ikzf1, Mm2pr, Hspe1, Pan3, Txlng, Atp5mc3, Il6st, Hnrnpa3, Prkcq, Ube2d3, Selenop, Arl4a, Phf3, Srpk1, Hspd1, Hnrnpa2b1, AY036118, Retnla,
Rpl30, Smc3, Nxf1, Hnrnph3, AI503316, Tox, Tmem258, Pabpn1, Srsf7, Znrf1, AI504432, Plxdc2, Hnrnph1, Atrx, Paip2, Dntt, Alox15, Akap8l, Rag1, Brwd1, Inpp4b, Snora7a, A130014H13Rik, Ythdc1, Sfpq,
Sesn1, Nsg2, Ik, Rsrc2, Top2b, Pnisr, Snora30, Tcf7, Rhoh, Tuba1a, Gatad2b, Skap1, Mier1, Nipbl, Dusp22, Itm2a, Rbm25, Gm15466, Dgka, Rasgrp1, Arid1a, Mtf2, Hnrnpd, Dpf2, mt-Co2,
Dynlrb1, Snord14e, Wnk1
